PREP
Homo sapiens, Harmonizome dataset LINCS L1000 CMAP CRISPR Knockout Consensus Signatures

prolyl endopeptidase. The protein encoded by this gene is a cytosolic prolyl endopeptidase that cleaves peptide bonds on the C-terminal side of prolyl residues within peptides that are up to approximately 30 amino acids long. Prolyl endopeptidases have been reported to be involved in the maturation and degradation of peptide hormones and neuropeptides. [provided by RefSeq, Jul 2008] (NCBI Entrez Gene Database, 5550)

Link: https://ncbi.nlm.nih.gov/gene/5550
Set type: gene perturbation
Association: gene-gene associations by differential expression of gene A following perturbation of gene B
Measurement: gene expression by L1000 assay

Increased expression (250):
CSTA, S100A8, TGM2, S100A9, CXCL1, NID1, GAPDH, CXCL5, VCAN, CHKB, CCL20, HLA-DQA1, QPCT, S100A12, WT1, SORD, CTSH, FGFR3, ZNF91, DENND2D, MPHOSPH8, RETREG1, AKAP8, ADAM10, PLK1,
PTGES, AQP3, SPRR1B, MOCOS, TNC, CCND1, SCNN1A, WFDC1, IGF1, IDH2, FIS1, TFF1, WNT5A, TNS3, KRT1, RXYLT1, CA12, SVIL, PRKACA, PRUNE2, HBB, ZFP36L1, RAB31, NEBL, NME4,
PTCH1, CAND1, CSRP1, DHTKD1, CXCL13, BCL2A1, SIDT2, ARPC1B, AQP9, CXCL6, SEPTIN9, PLN, MNDA, METRN, TNFAIP3, TPM4, ZMYND8, TMEM45A, CTPS1, SLC25A13, KCNJ15, RAB21, GFRA1, S100A7, ADAT1,
EGFR, ETS2, SELL, KAZN, SIAH2, ADAM12, FOSL2, FZD5, NSDHL, COG7, TBC1D9, TGFBI, GTF3A, RARRES2, COQ8A, RPS4Y1, RAI14, SPARC, NCAM1, LAMB1, BCL6, ZNF318, MZT2A, VANGL1, CCDC85B,
COBLL1, BIRC3, SLC16A5, ALDOC, CDH2, TARBP1, GATA3, DENND2B, SUCLG2, DHRS2, RNF144A, FCN1, CLCA2, SEMA3F, SERPINB3, HMG20B, HNMT, ITGB3, CETN2, HOXB7, DIXDC1, FERMT2, RNH1, RNF187, HACD1,
FBXO21, ANXA6, AGT, PPM1H, TRIM32, GRIA2, SLC19A1, MKNK2, DNASE1L3, COL18A1, FUS, PRPF19, SLCO1B3, PI3, MRPL23, ZNF652, TRAF5, GNA13, FRS2, PUF60, GNS, FAS, NHS, AKAP11, SMARCD2,
NAV2, FPR1, SEPTIN7, ATF5, PLP1, ESR1, ETFB, YAP1, RRM1, EDNRA, NELL2, FASN, DDX42, PTGER3, LY6D, RHOB, SMC6, CXCL3, LCN2, HOXA10, GPR143, TTC3, LGALS2, HACD3, BORA,
MSRB1, SERPINB4, SLC6A8, SPRR3, POLR1D, CHI3L2, B3GNT2, ASF1B, GPX1, DENND1A, TNS1, ALDH1A2, NUP107, STIMATE, FKBP10, RAB11FIP1, TUBB2A, PCOLCE, TLCD3A, PCGF2, NNMT, C1QL1, RSL1D1, NACC2, SLC6A15,
LTB, MKI67, GSTT1, MTR, BAX, TSPAN4, KRT13, ACOX2, ZNF264, ARHGAP6, FAR2, GZMA, LPP, NUDT15, ARHGEF3, PBX1, TOR3A, NEFH, HSDL2, NETO2, TGFB1I1, DES, HSD11B1, NKX2-1, DIAPH2,
RNF125, CLC, EIF3B, PRDX2, TBL1X, EMX2, COL7A1, CCR7, TPX2, STATH, CYP2B6, GRWD1, IL1RN, NUCKS1, DEGS1, ADA, TYRP1, SELENOP, CYP1A2, SEMA3C, UQCR11, DLK1, SLC25A15, EIF1AY, PEG3

Decreased expression (250):
CHAC1, MGP, BAMBI, GABRP, VTCN1, HSPA1A, CCN2, APOD, TIMM22, IFI27, FABP4, CHI3L1, AKR1C2, SOX9, AKR1C1, ANXA1, EMP1, IFI6, FST, CLEC2B, PLEKHM1, TNFSF4, PTN, POSTN, COL1A2,
DKK1, AKR1C3, CHIC2, TPBG, ANKRD10, TMSB15A, KRT23, PCDH9, EGR2, SPINK1, SYNM, F2RL1, INHBB, H2AC6, THBS2, PLAAT3, DYNLL1, SGK1, ANXA5, TSPYL5, SOCS2, IFIT1, CP, TAGLN2, USP32P2,
PODXL, AKR1B10, KRT5, CMAHP, LTF, SMURF2, SPP1, TM4SF1, MYO6, GEM, MNAT1, DSP, EPCAM, ASPN, IFI44, MSRA, CD9, UGDH, HEBP2, SGCE, FXYD5, MMP7, MBL2, MDK, TP53I3,
PLPP1, TIMP1, HSPA6, OPN3, ISG15, IPO13, DMTF1, H1-2, TFPI, PEG10, LYPLA1, ALDH1A3, MTUS1, UCHL1, MAP1LC3B, GULP1, PROM1, DDIT3, AGR2, SSBP2, ASS1, CCNA2, ENPP1, LMO3, ATF3,
ADO, S100A11, CYP1B1, PTPRN2, CRABP2, DOCK9, IER5, NUDT9, ABHD3, EFEMP1, COMP, FGB, SLC4A4, LYN, GPR37, RRAGA, PAPSS1, DEPP1, PLPP2, NEAT1, RCN2, PARP12, OXTR, SLC34A2, GADD45A,
SAT1, KRT19, PELI1, SLC38A2, FGG, RASGRP3, HOMER1, FAM3C, MAGEA3, ADK, HSD17B2, FOXG1, SERPING1, PRKAR2B, ACOT9, MOXD1, COL3A1, SLC75A1, MRPL18, FGF1, PERP, SFTPB, EVI2A, SPTSSA, MLLT3,
S100A10, PRSS3, WNT5B, PLPPR4, FGA, GLRX, ELF5, HDAC9, LARP6, LDOC1, TXNL1, ARHGAP29, IFI44L, MEX3C, RGS16, THBS4, ADAM9, GOLT1B, FOXF2, H2BC12, ITGBL1, CRABP1, SFRP4, HERC6, KRT8,
GSTM3, IFRD1, DPP4, TVP23B, SNAI2, NTRK2, ITGB4, ACAA2, ELOC, ACSL3, AP3S1, VAMP2, JAG2, PMAIP1, COX7A2, CNN3, GLA, SUPV3L1, SLC7A5, FOXC1, PPM1B, TCP1, TOB1, RECK, SPRY1,
TRPS1, DMD, RGCC, CCL8, GLRX2, GRK2, JMJD1C, FABP5, FGL1, CRIPT, FN1, C4BPA, WSB1, TSPAN8, CA2, OAT, UBE2L6, GBE1, TXNIP, EFHD1, PPIB, AREG, LPIN2, PCNA, ANK3,
GADD45B, CCND2, SH3GLB2, PSMD10, NT5C2, F3, IMPA1, GTF2A2, RRP12, LMBRD1, YES1, SCRG1, CDK7, LAMTOR3, ADGRG2, MYOF, RARRES1, GTF2B, REEP5, BBOX1, LUM, LY96, PPP2CA, PPP4R1, LGALS3
